AP5Z1
Homo sapiens, CM4AI KOLF21J CRISPRi Gene Perturbation Atlas, Harmonizome

Up-regulated genes (222):
ABCC8, ABCD2, ADAM19, ADH1A, AKR1B15, AKR1C8, AKR7L, ANKRD33, ANKRD65, AOC1, APOB, ATP13A5, ATP5MGL, BAHCC1, BDH1, BSX, C18orf32, C1orf185, C1orf87, C1QL4, C1QTNF7, C1S, CARD9, CBFA2T3, CBLN3,
CCM2, CCR9, CD8B2, CDK5R2, CELA1, CFB, CHRNA1, CHRNB4, CHST6, CIMIP2C, CLEC4M, CLNK, CNR2, CSMD3, CST7, CTAGE4, CX3CR1, CXCL1, CXCL14, DMTN, DRD5, DSEL, EBF3, ELAPOR1, EMCN,
EMP3, EPHB3, ERO1A, EVPLL, EXTL1, FABP1, FAM161A, FAM222B, FAM25G, FRG2C, FRMPD2, FXYD5, GAD2, GADD45B, GC, GFAP, GJA4, GJB4, GLIPR1L2, GLT6D1, GOLGA6B, GPR37L1, GREP1, GRHL2, GSTT2,
H2BC3, HDHD3, HELLS, HHLA2, HLA-DPA1, HMGB3, HSPB6, HTRA1, IGIP, IL12RB1, IL21R, IL5, INSYN1, KCNA1, KCNK16, KCNK5, KCNK7, KCNN4, KIF2A, KLHL1, KLHL33, KLHL35, LMBR1, LOC107986837, LRG1,
LRRC15, LRRC73, LRRTM2, LRTM2, LY6G5C, LY6L, MAP1LC3C, MC4R, METTL26, MMD2, MROH2A, MRPL42, MRPL43, MS4A10, MS4A13, MTTP, MYH4, MYOM2, NANOS3, NDP, NME5, NOL9, NOP58, NOS2, NPNT,
NT5C1A, NTRK1, NWD1, OLIG1, OPTC, OR2A1, ORC5, OSGEP, OTP, OVOL3, PAG1, PAX5, PCDHA3, PCDHA8, PCDHAC1, PCDHB6, PCDHGA11, PDE6A, PDK4, PDZRN4, PLA2G4F, PLGLB2, PMP2, PNLIPRP1, PPP1R3G,
PRR22, PRRT4, RABL2A, RASAL2, RASL10A, RDH16, RGPD1, RGPD4, RGS5, RHEX, RNASEL, ROM1, RPS6KB2, RTL6, SAMD15, SAXO5, SENP2, SERPINB3, SFTPD, SGCA, SHBG, SIGLEC10, SIPA1, SLC22A24, SLC25A34,
SLC6A4, SMIM30, SMIM36, SMIM41, SMN2, SMPX, SMYD1, SOHLH1, SOST, SPAG6, SPDEF, SPI1, SPINK4, SPINT4, SPMIP1, SPRY3, SRGN, STT3B, STX19, TBK1, TBXA2R, TCEA3, TEKT5, TEX48, TEX53,
TG, TGM4, TIMM17B, TM4SF5, TMEM238L, TRIM60, TRPA1, TRPC7, TTC9B, TUBA3D, TYRP1, UPK1A, UPK3BL2, URI1, VCX3A, WDR87, WFDC1, XPA, ZGLP1, ZNF575, ZNF576, ZNF677
